Set: Single-Step High-Dose Selection Scheme GSE137290 3
Species: Homo sapiens
Database: Enrichr library RNAseq Automatic GEO Signatures Human
Study: GSE137290
Set type: genes differentially expressed between conditions of a GEO RNA-seq study

Up-regulated or higher (250):
AC005077.14, ACAT1, ADD3, ADH1C, AGAP3, AHNAK, AK1, AKR1B10, AKR1C3, ALDH1A3, ANAPC15, ANO9, AQP3, ARAP1, ARFGAP2, ARHGAP27, ARID3A, ARPC1A, ATP2A3, B3GAT1, B4GALNT4, BCAS1, BCL9L, BCOR, BET1L,
BHLHE41, BMF, BRD9, BRMS1, BRSK2, C11orf98, C2orf72, C5, CACNA1H, CADM1, CAPG, CAPN1, CARD10, CARS1, CCND2, CD151, CD81, CDC42BPG, CDCA5, CHMP4B, CIB2, CLDN4, CLMP, CLTRN, CLU,
CNOT12, COL17A1, COPB1, CORO1B, CRACR2B, CSAG4, CTNND1, CTTN, CXXC5, CYB5B, CYP2S1, CYP3A5, DACT2, DAGLA, DDB1, DDC, DENND5A, DEPTOR, DGAT2, DGKZ, DHRS2, DHRS3, DOP1B, DPP3, DPYSL3,
DTX4, DUSP5, E2F7, EEF1G, EHD1, EI24, EIF3F, EIF4G2, EMP1, ENOPH1, EPB41L1, EPHB4, EPS8L2, ERBB2, ESRRA, FAM174B, FAU, FBLIM1, FFAR4, FGF3, FHIP1B, FN1, FOXD1, FRMD8, FTH1,
FTL, GAD1, GALNT18, GAS6, GASK1B, GATD1, GCNT3, GDA, GJB3, GOLGA2P7, GPR137, GRB7, GSTP1, HEPH, HSD17B2, HTATIP2, IDH2, IDH3B, IGF2, ILK, INCENP, IPO7, KCNQ1, KIAA1549L, KLK6,
KRT19, LASP1, LDHA, LFNG, LIPF, MADD, MALL, MICAL2, MMP7, MRPL16, MRPL21, MRPL23, MRPL49, MRPS33, MT-ND4, MT-ND4L, MTA2, MUC20, MUC5AC, MYEOV, MYRF, NAP1L4, NDRG1, NDUFV1, NECTIN1,
NOP56, NUDT22, NUMA1, PACSIN3, PGAP2, PHLDA2, PHRF1, PIM1, PITPNM1, PKP3, PLAAT3, PLCB3, PLCD3, PLCXD1, PLEK2, PLEKHA7, PLEKHG3, PLK2, PLXNB2, PNPLA2, POLA2, POLR2L, PPFIBP2, PPP1R14B, PRDX5,
PRR13, PRR15L, PTK6, PTPRN2, PTPRU, PXDC1, RAB1B, RASSF7, REG4, RELT, RFFL, RHOBTB3, RHOC, RIC8A, RIN1, RNH1, RPL27A, RPLP2, RPS13, RPS3, RPS4X, RPS6KA4, RRM1, SELENOH, SERINC2,
SESN2, SH3BGRL, SH3KBP1, SIGIRR, SLC40A1, SLCO2A1, SLFN11, SMIM3, SMURF1, SND1, SORL1, SPINK1, SPINK5, SPNS2, SSRP1, STARD10, STARD3, STIM1, STX3, SYT7, SYTL2, SYTL5, TALDO1, TBC1D4, TFF1,
TIMM10B, TIMP3, TMCC3, TMEM123, TMPRSS13, TOLLIP, TP53I11, TRIM31, TRMT112, TSG101, TSPAN15, TUB, TUBA4A, TUBB2A, TUBB6, TXNIP, UBASH3B, UGT8, USP28, VAMP8, VIL1, ZDHHC5, ZNF195, ZNF219, ZNF710

Down-regulated or lower (250):
ABCC5, ACP3, ACSL4, ADAMTSL4, AGR3, AK4, ALAS1, AP2M1, AREG, ARF4, ARHGEF3, ARL14, ARL6IP5, ARL8B, ASB9, ASPH, ATP13A3, ATP1B1, ATP2B1, ATXN7, B4GALT4, BHLHE40, BLZF1, BMP4, CAV1,
CCDC50, CCDC88A, CD47, CD55, CDK6, CEACAM6, CELF2, CGGBP1, CHDH, CISH, CLASP2, CLDN2, CLDND1, CLIC4, CLK1, CMTM6, CMTM7, CNOT10, COL12A1, COL18A1, COLGALT2, CP, CRBN, CRIP1, CRTAP,
CXCL1, DAG1, DCAF1, DCBLD2, DCP1A, DHCR24, DHX36, DNAJB1, DNAJC12, DTX3L, DUSP4, DUSP6, DYNC1LI1, EAF1, ECT2, EDEM1, ELOVL6, ENC1, ETV1, ETV5, EXT1, FADS2, FBN2, FNDC3B, FOXP1,
FOXQ1, FRMD4B, FSCN1, FYN, GALNT4, GATM, GLB1, GLT8D1, GNAL, GNL3, GPAT3, GPC3, GPC4, GPRC5B, GRB10, HHLA1, HMGCR, HMGCS1, HNF1B, HSPA1A, HSPA1B, HYAL1, IFI16, IFT57, IGF2BP2,
IGFBP2, IGFBP4, IL6ST, IMPDH2, IP6K1, IP6K2, ITGB8, JMJD6, KCNH3, KHDC4, KITLG, KPNA1, LAMB1, LAMB2, LAMC1, LARP4, LCK, LDLR, LGALS3BP, LHFPL3, LIPG, LRCH3, LRIG1, LRRC58, LRRFIP2,
LRRK1, LSAMP, LZTFL1, MAGI1, MAOB, MAP4, MBNL1, MDFIC, MGLL, MLF1, MSMO1, MTUS1, MYC, MYO1D, NAA50, NEBL, NEK9, NIBAN1, NR2C2, NRP1, NRP2, NT5E, NUP210, OSBPL10, OSMR,
OXCT1, PAK2, PARP14, PBRM1, PCSK9, PDZK1, PFN2, PKDCC, PLOD2, PMEPA1, PPARG, PPM1L, PPP1R1B, PPP3CA, PPP4R2, PRKACB, PRPF38B, PRRG1, PSMB8, PSMD6, PTGER2, PTPRG, PTPRM, QSOX1, RAD54L2,
RAI14, RBP4, RCAN1, REPS2, RERG, RHOA, RLBP1, RNF145, ROBO1, RP11-61L23.2, RPL14, RPL15, RPL32, RPS6KA3, RPSA, RUVBL1, RYK, SACM1L, SAT1, SATB1, SCGB3A2, SEC13, SEC62, SEMA3C, SERPINA1,
SERPINA3, SERPINB1, SETD2, SETD5, SLC25A36, SLC26A9, SLC35G2, SLC38A4, SLC6A6, SLCO1B3, SLMAP, SMC4, SOWAHC, SOX2, SOX9, SPATS2, SPCS1, SPTSSB, SQLE, ST6GAL1, STT3B, SUCLG2, SUCNR1, SYNE1, TADA3,
TBC1D5, TCAF2, TESC, TGFBR2, TKT, TM4SF1, TM4SF18, TMEM39A, TMEM43, TNFRSF21, TOPBP1, TRAK1, TRMT10C, TSC22D1, UBE2E1, UBE2L6, UBP1, UPK1B, UTRN, VGLL4, WARS1, WDR82, WWTR1, XRN1, ZNF704
